Famotidine
Homo sapiens, Enrichr library LINCS L1000 Chem Pert Consensus Sigs

Set type: genes differentially expressed after treatment with a drug or compound
Resource: https://maayanlab.cloud/sigcom-lincs/#/Download

Up-regulated or higher (248):
ABCE1 DNAJA3 PLCL1 TMSB15A EGR3 AMIGO2 FMO3 USP7 IFRD2 USP13 PLXNA2 MEF2C PTBP1 UGT2B28 PEG10 CALM3 ANP32E NAPA SLIT2 NID2 NEK2 FOXM1 SLC16A6 GAMT GAL
GIMAP6 SNRNP25 RRM2 ECHDC3 MX1 EIF5A CPS1 TUBB2B PPP1R3C RNASE1 CDH2 ANGPT1 PCOLCE2 HMGB2 HELLS IL13RA2 TFR2 ARL6IP1 PAPSS2 PLCL2 ADH5 ALB GOLGA2 SLC47A1 BTBD3
TRIP13 DHTKD1 ADAMTS1 CCNA2 CPM MELK APOA1 FMO2 SYNM NCAPD3 C7 CRIP2 SFTPC MAGEA6 GRB14 EFHC2 HSD17B2 CP STAT3 THBS1 MCOLN1 NR2F1 BHMT2 GTSE1 MDK
TLE4 THBS2 TMEM47 ZNF329 GNAS ADGRL2 CLU CBS ABHD11 ADGRL4 WASHC4 PNMA2 HBB GSTT1 ADI1 PUF60 AHSG ENG PCDH17 SRM NID1 CD200 ARHGEF12 TIMM9 A2M
NFASC CHL1 KIAA0753 L1CAM DDAH1 IFI16 SF3B4 EFNB2 SORBS2 ATP5F1D TUBB2A PDZK1 HMGN3 LHX2 SLC6A8 IQGAP2 RPS4Y1 COLEC11 APOA2 NELFB PRC1 LAMP5 LY6E ITGBL1 KANK1
GREB1 COL4A3 TCTA PTGIS DHDDS HERC5 PRKAR2B PLAGL1 TMT1A NDUFA3 TM9SF3 PAFAH1B1 MRTO4 GNG11 POGLUT2 FKBP14 HLF CNR1 SFTPA2 PGRMC2 MAGEA12 SNRPB RBPMS MRPS2 TUBB4B
TSPAN4 COL14A1 MCAM C4BPA SPP1 ZSCAN18 LMO3 FAM120A TACC3 ITGAE FST PMP22 HOPX APOB CGA CDC20 RAF1 SERPIND1 MOXD1 ADH1B EDF1 SLC43A3 ANPEP SPRY1 TLR4
SLC3A1 PRKCH DCLK1 MCM5 KCNE4 MAGEA3 ELOVL2 RAB14 SUV39H1 SPINK2 TFPI FEN1 FOLR1 ANKRD11 PDE4B MN1 TUBB3 RGS5 NPR3 TENT4A PALMD NDUFAF3 TRPS1 SEC16A SH3BP4
DMD CTPS1 TEX30 TYMS C5AR1 MGLL RBM3 DDX56 PIK3R3 HLA-DQA1 ZNF91 PNKP ITM2A DLC1 NPTX2 LDOC1 CPB2 EPCAM AZGP1 IRAK1 PEG3 AKIRIN1 MAOB GATM MCM2
INSM1 PDE2A GTPBP8 PON3 SCRG1 HOXB2 REEP1 EMX2 DLK1 HNRNPR PMPCA TUBG1 RTN1 NETO2 NANOG SETBP1 VSIG4 RCAN2 DPP4 DTL ALDH3A2 SRPX FKBP5

Down-regulated or lower (247):
PDZK1IP1, MS4A3, SPRR1A, PSMB8, MMP11, DUOX2, AMPD3, MT1HL1, IKBKE, SIRT3, ADRB2, BCL2A1, PLEK2, CXCL2, APOL1, POLG2, CAV2, LRP4, QPCT, DEFB4A, SOX9, MAFB, MT1X, CXCL5, S100A9,
CEACAM7, CYP1B1, CTSK, SOD2, SIK1, MSRA, PALLD, SERPINB4, IER3, PTGS2, JMJD1C, CYP24A1, MNDA, CXCL8, CA2, DDIT3, LAMB3, ADD3, ACOT9, CHP1, CLIC3, MXRA5, CD55, GSDMB, KLK10,
OS9, BTG1, MMP10, DLD, ELF3, MMP12, G0S2, WFDC2, S100A8, SLC6A14, RHOB, APOD, EPHB2, REG1B, MAL, DNAJB9, PTBP2, ABCA5, FCGBP, NMB, GPX2, IL1RN, LTBP3, KLK6, SAMD4A,
CXCL6, MT1G, PLAU, ANXA2, DEFB1, BTG2, MMP9, KRT16, CLEC11A, CXCL3, NPEPPS, AGR2, ITGB4, ZDHHC17, SERPINB5, LILRA2, SYT1, TBX3, R3HDM2, PAN2, ADIRF, NAMPT, NCF2, ITM2C, SERPINB3,
MMP1, ACACA, CDCP1, UGCG, COL5A2, AHNAK, SERPINF1, MT1H, AKR1B10, GSTP1, LY6D, DSG3, PAK1, TNFSF10, LGALS3, GPRC5A, CDKN1C, SORD, CAV1, SATB2, CEMIP, JAG1, LTB, HSPA2, LIMA1,
BIRC3, ATP11B, KRT6B, PI3, ITGA6, IGFBP6, CYP4F3, LGALS1, PSMB9, KRT14, NDRG1, RNF167, MARCKS, TP63, SERPINA3, IFITM1, P4HA1, ID1, FGFBP1, CXCL1, CIAO3, F3, SPRR2B, IRS2, KLF5,
CAST, RIPK2, HBEGF, KLK11, PLAT, SPRR1B, MNAT1, BIK, SPINT2, DPEP1, ARMCX3, CES1, MSX1, TNFAIP2, MAP2K6, LAMC2, VSNL1, TCN1, CEACAM6, JUNB, NUDT4, SLPI, SAT1, S100A12, SPRR3,
SFRP4, CSGALNACT1, SCD, S100A7, CLDN1, STEAP1, CTSH, CRABP2, PYCARD, CYP26B1, ANXA1, MMP3, ARMCX6, HCK, LCN2, AZIN1, TRIM29, CXCL13, GHR, TSPAN31, OLFML2A, S100P, MRPS16, GALNT3, MOK,
CEACAM5, DUSP5, AOC1, REG1A, MXRA7, CFB, CCN2, GJA1, ALDH3A1, RETN, TMPRSS4, NR0B1, SCPEP1, S100A2, MATN2, CHIC2, JUP, HSPA6, NFKBIE, IRS1, RALB, GALC, KRT81, FERMT1, KRT13,
SERPINB1, JCHAIN, KRT5, MT1F, KRT6A, SERPINI1, VEGFA, OLFM4, CD79A, RHCG, MMP7, VPS13B, SLC44A4, RARRES1, ETHE1, TGFA, TGFB2, TGM2, ANXA3, CDKN1A, FXYD3, ZC3H12A
